Gene list: CRCGN014_HEPG2_24H:A08
Species: Homo sapiens
Database: Harmonizome dataset Carcinogenome Chemical Perturbation Carcinogenicity Signatures
Description: 2,4-dichlorophenol 39.8 um perturbation at 24 h in HEPG2 (Carcinogenome)
Set type: small molecule perturbation
Association: gene-small molecule perturbation associations by differential expression of gene following small molecule perturbation
Measurement: gene expression by L1000 assay

Increased expression (279):
CXCL2 GSTZ1 MAP7 NR1H2 PLS1 KLHL21 FOXO4 C2CD2 MYLK ADGRE5 TATDN2 RPL39L CCDC92 SOCS2 RELB ABCC5 MNAT1 E2F2 SYNE2 INPP4B DYNLT3 ST3GAL5 HOXA10 TIAM1 KCNAB3
CEMIP2 GATA3 MTMR12 SRC KDM5A NR5A1 SFTPB NPFFR1 DYRK3 CGRRF1 GCM1 VAV3 LYN KLHL12 SULT2A1 ELL2 ARID5A ABHD6 CT55 PCDHA9 CRCT1 ADAM2 FOXN1 CYP2C9 TIMM22
POU3F1 MAPKAPK2 BLMH CD40 CHEK2 CTC1 CHMP6 JADE2 UGT2B4 POU2F1 RNF4 EPN2 FGF16 ZCWPW1 PLSCR3 DAPP1 MEF2B LAS1L F13A1 POMT2 DKKL1 LPCAT1 ZNRF2 ARID3B ABCB6
PRSS50 CCR9 LDAF1 ZNF516 CYP3A4 RGSL1 NKX2-2 CCIN PEX11A LIMD2 NPY1R GJB5 CLEC16A SDC4 IL13RA2 TOR1AIP2 METTL16 OR3A3 LPAR2 PBXIP1 GPATCH3 IL12RB2 MTMR10 CTSV WDR4
HAUS2 SH3BP1 GYS2 FCRLB EVX1 ULK1 NFATC4 FOXK2 IVL KRT75 DNAJC12 CCDC87 PLA2G3 KIF24 HSPB8 RAB1B SH2D3C TMBIM4 DMWD KIF13A TRAFD1 PDZD7 BRME1 PMF1-BGLAP H2BC12
AMH UGT2B15 SLC9A5 CYP2C8 CCT6B GNGT2 BMP8B AGO4 CSDC2 VCX3A GPR173 HSD17B14 SLC6A2 LGALS7B CCL18 EXOC6B LIM2 ETV2 DTNB MMP10 HOXD13 AOX1 BMP3 UST MYH7B
MBNL3 PPIC HLA-DRA OLAH RPA3 RND2 ADAM30 CLPX NT5M WNT1 LRRC3 SH2D2A SLC2A4 PRDM11 DLL3 RIPPLY3 NXF2B ADGRG3 ZNF280A COQ7 DNASE2 TMEM121 PPP6R1 CDIPT FIRRM
OR1D2 GLP2R OPRD1 COL19A1 GLRA1 APOF NAPG CACNA1F COXFA4L2 LILRB5 OSGIN2 MAPK7 RPA4 C8A RNASE12 LAMC3 ABHD8 CTF1 DCAF1 HOXC13 PKP1 ULBP1 CDA RAVER2 PHF14
SLC12A2 GAGE8 COX6C SIRT2 ZNG1A REXO5 PRSS53 ZBBX G6PC2 SHH CDKN2D CXCL6 C8B CDC45 ACTA1 TCP11 HDAC5 TFE3 KIR2DS4 PRLH IKZF1 PCDHGA3 ERVMER34-1 HPX SRY
SLC22A1 GP6 PCDHGA10 DNMT3B NR6A1 ADRB3 STX17 CCL16 RSRC1 NOTCH2NLB IL23A POU3F3 OTC BOLA2B EAPP YY1AP1 OVOL3 ITGA9 ALMS1 FOXD3 NECTIN2 CXCR2 CYP11B2 HAO1 HOXD11
KATNA1 KIR2DL5A PSMB1 TTC21B CKS2 TFDP2 ZNF473 H2AP APOBEC3C MAGEA1 CREB5 NSD2 CENPC KAT6A UGT2B10 CCDC70 HAND2 MAGEC1 UTY NOX5 FNDC8 DRC9 CKS1B FASLG SPATA17
RAD51B MROH7 PRKCH COLQ

Decreased expression (109):
- LDHD (lactate dehydrogenase D)
- IARS2 (isoleucyl-tRNA synthetase 2, mitochondrial)
- PPP2R3C (protein phosphatase 2 regulatory subunit B''gamma)
- TM9SF3 (transmembrane 9 superfamily member 3)
- GTPBP8 (GTP binding protein 8)
- DSG2 (desmoglein 2)
- TIMM9 (translocase of inner mitochondrial membrane 9)
- CNDP2 (carnosine dipeptidase 2)
- ITFG1 (integrin alpha FG-GAP repeat containing 1)
- TERF2IP (TERF2 interacting protein)
- ABL1 (ABL proto-oncogene 1, non-receptor tyrosine kinase)
- MRPS2 (mitochondrial ribosomal protein S2)
- HERPUD1 (homocysteine inducible ER protein with ubiquitin like domain 1)
- AKR7A2 (aldo-keto reductase family 7 member A2)
- PKIG (cAMP-dependent protein kinase inhibitor gamma)
- THAP11 (THAP domain containing 11)
- CCNB2 (cyclin B2)
- CHMP4B (charged multivesicular body protein 4B)
- CD58 (CD58 molecule)
- DERA (deoxyribose-phosphate aldolase)
- CCNB1 (cyclin B1)
- OXA1L (OXA1L mitochondrial inner membrane insertase)
- PTPRK (protein tyrosine phosphatase receptor type K)
- SLC12A8 (solute carrier family 12 member 8)
- PPP2R5E (protein phosphatase 2 regulatory subunit B'epsilon)
- YME1L1 (YME1 like 1 ATPase)
- KCTD12 (potassium channel tetramerization domain containing 12)
- SUCLA2 (succinate-CoA ligase ADP-forming subunit beta)
- SOAT2 (sterol O-acyltransferase 2)
- EGF (epidermal growth factor)
- UBE3C (ubiquitin protein ligase E3C)
- BACE1 (beta-secretase 1)
- NEO1 (neogenin 1)
- LINC02762 (long independently transcribed non-coding RNA 2762)
- EIF3L (eukaryotic translation initiation factor 3 subunit L)
- RAI14 (retinoic acid induced 14)
- GNL3 (G protein nucleolar 3)
- LOC124907782 (dual specificity protein phosphatase 22)
- ASRGL1 (asparaginase and isoaspartyl peptidase 1)
- HSPA12A (heat shock protein family A (Hsp70) member 12A)
- WSB2 (WD repeat and SOCS box containing 2)
- RPS6KA3 (ribosomal protein S6 kinase A3)
- RPL10A (ribosomal protein L10a)
- CTSD (cathepsin D)
- EIF5 (eukaryotic translation initiation factor 5)
- GNAS (GNAS complex locus)
- ICE1 (interactor of little elongation complex ELL subunit 1)
- NRIP1 (nuclear receptor interacting protein 1)
- ALDH7A1 (aldehyde dehydrogenase 7 family member A1)
- DHX30 (DExH-box helicase 30)
- ASAP2 (ArfGAP with SH3 domain, ankyrin repeat and PH domain 2)
- RGS1 (regulator of G protein signaling 1)
- SLC25A6 (solute carrier family 25 member 6)
- SLC35E2B (solute carrier family 35 member E2B)
- SSR1 (signal sequence receptor subunit 1)
- ZZZ3 (zinc finger ZZ-type containing 3)
- LRPPRC (leucine rich pentatricopeptide repeat containing)
- HADHB (hydroxyacyl-CoA dehydrogenase trifunctional multienzyme complex subunit beta)
- DOK5 (docking protein 5)
- FLRT2 (fibronectin leucine rich transmembrane protein 2)
- LRFN4 (leucine rich repeat and fibronectin type III domain containing 4)
- RASSF7 (Ras association domain family member 7)
- NMRK1 (nicotinamide riboside kinase 1)
- PLA2G4A (phospholipase A2 group IVA)
- DKK3 (dickkopf Wnt signaling pathway inhibitor 3)
- CIRBP (cold inducible RNA binding protein)
- COL5A1 (collagen type V alpha 1 chain)
- KYAT3 (kynurenine aminotransferase 3)
- BNC2 (basonuclin zinc finger protein 2)
- ITGB1BP1 (integrin subunit beta 1 binding protein 1)
- MGAT4B (alpha-1,3-mannosyl-glycoprotein 4-beta-N-acetylglucosaminyltransferase B)
- ADI1 (acireductone dioxygenase 1)
- PTDSS2 (phosphatidylserine synthase 2)
- VEGFB (vascular endothelial growth factor B)
- NELL1 (neural EGFL like 1)
- PCNA (proliferating cell nuclear antigen)
- HYOU1 (hypoxia up-regulated 1)
- TPRA1 (transmembrane protein adipocyte associated 1)
- CPSF7 (cleavage and polyadenylation specific factor 7)
- SPTBN2 (spectrin beta, non-erythrocytic 2)
- PABPC4 (poly(A) binding protein cytoplasmic 4)
- ITGB2 (integrin subunit beta 2)
- LAMB1 (laminin subunit beta 1)
- USP18 (ubiquitin specific peptidase 18)
- PTN (pleiotrophin)
- PTGES (prostaglandin E synthase)
- HMG20B (high mobility group 20B)
- FMO1 (flavin containing dimethylaniline monoxygenase 1)
- KMT5B (lysine methyltransferase 5B)
- CTNND1 (catenin delta 1)
- FIS1 (fission, mitochondrial 1)
- PPP1R26 (protein phosphatase 1 regulatory subunit 26)
- COQ9 (coenzyme Q9)
- NSA2 (NSA2 ribosome biogenesis factor)
- PDZRN3 (PDZ domain containing ring finger 3)
- MPC2 (mitochondrial pyruvate carrier 2)
- COA4 (cytochrome c oxidase assembly factor 4 homolog)
- TM2D1 (TM2 domain containing 1)
- GATAD1 (GATA zinc finger domain containing 1)
- ECD (ecdysoneless cell cycle regulator)
- EPM2AIP1 (EPM2A interacting protein 1)
- SEMA3B (semaphorin 3B)
- PAK1IP1 (PAK1 interacting protein 1)
- TEX2 (testis expressed 2)
- STAT1 (signal transducer and activator of transcription 1)
- SUMF2 (sulfatase modifying factor 2)
- NOL7 (nucleolar protein 7)
- CCNG1 (cyclin G1)
- ETHE1 (ETHE1 persulfide dioxygenase)
